Set: SPARC_Deficiency_GDS3636_524_mouse_Lens epithelium
Species: Mus musculus (genes given as human orthologs)
Database: Harmonizome dataset GEO Signatures of Differentially Expressed Genes for Gene Perturbations
Study: GDS3636
Link: http://www.ncbi.nlm.nih.gov/geo/query/acc.cgi?acc=GDS3636
Set type: gene perturbation
Association: gene-gene associations by differential expression of gene A following perturbation of gene B
Measurement: gene expression by microarray

Increased expression (271):
ABCF3, ABRA, ACO2, ADAM2, ADGB, ADIPOQ, ADIPOR1, AIM2, ALAS2, ALDH3A2, ANKRD7, APLNR, ARHGDIA, ARMC5, ATP13A5, ATP2B4, ATP5PD, AVPR1B, BARHL2, BCAN, BCL3, BDKRB1, BMP8A, BMPR1B, C1orf53,
C1QA, C1QB, CALHM4, CALML5, CAMKK1, CARNS1, CCDC14, CCDC63, CCDC71L, CCDC81, CCKAR, CD248, CEL, CEP19, CHCHD1, CHD6, CITED2, CLDN19, CLTB, COL9A3, COMMD9, CPA3, CPN2, CRABP1, CRH,
CRHR1, CSE1L, CSHL1, CTDSP1, CTNNAL1, CTSW, CUL3, CXCL14, CXCR5, CXCR6, DDN, DDX3Y, DDX50, DLX5, DMKN, DNAH17, DOCK10, DRAM1, DRC5, ELL2, EMB, EMD, EN1, ERAS, ERC1,
ETV2, EXOC3L1, FAM163A, FAM53A, FBXL13, FBXW10, FECH, FERMT2, FEZF2, FSTL1, G6PC1, GAP43, GGT6, GLRA4, GNE, GPAT2, GPATCH3, GPR171, GRAMD1A, GRIA1, GTF2H1, GUCA2A, H4C12, HAO1, HAO2,
HCST, HES2, HLX, HP1BP3, HPCAL4, HSD11B1, IFNG, IKBIP, IKZF5, IL13, IL5, IL7, INPP5B, IRX4, ISG20, ISOC1, IZUMO3, KCNQ3, KCNS1, KCTD7, KIF14, KLRD1, KNG1, KRT36, LAT,
LDHC, LHX1, LRFN5, MAPKBP1, MARCHF10, MBOAT4, MDGA2, ME3, MEP1B, MFHAS1, MIS12, MMP1, MOS, MRPL21, MSMB, MST1, NALCN, NDST3, NEURL1B, NGF, NHLRC1, NHSL2, NLRP12, NMNAT1, NOG,
NOL4, NOP56, NRL, NSL1, NUCB1, NUPR2, OLIG1, OTP, OXT, PAMR1, PAPLN, PARP11, PCCB, PDIA5, PDZD8, PDZRN4, PFKFB4, PGLYRP2, PI16, PIAS4, PIEZO2, PIH1D1, PLEKHM2, PLIN2, PLK1,
PLPPR5, POU5F2, PPP1R17, PRMT8, PRR16, PRSS53, PRSS56, PSD2, PSKH1, PSMA8, PSMC2, PTPN4, RAB11B, RAI2, RAPGEF2, RBM44, RBMXL2, RBP3, RESP18, RHOBTB1, RIPPLY2, RNF2, RPP25, RPS13, RSPRY1,
RUNDC1, SAP30L, SCARF1, SCN4B, SCRG1, SELENOV, SERPINA7, SH3GL1, SLC15A3, SLC1A4, SLC1A6, SLC2A9, SLC35E2B, SLC60A2, SLCO4C1, SMIM1, SMURF1, SOCS3, SORCS1, SORD, SOX30, SPOPL, SRRT, SSC5D, SST,
STAM2, STK35, SVOPL, SYCP1, SYTL4, TACR3, TAS1R3, TBX2, TFAP2E, TFEC, TGM1, THSD1, TKTL2, TLL1, TLR1, TMEM201, TMEM207, TMEM225, TMEM239, TMPRSS11F, TMT1B, TMUB2, TNFSF14, TRIML1, TSLP,
TTC1, TXNL4B, UBE2V1, UBR2, UMODL1, VGF, VSTM2A, VSTM2L, WNK1, WNT16, WNT2, WRN, ZC3H12A, ZCCHC12, ZFP82, ZIC1, ZIC2, ZMYND12, ZNF474, ZNF787, ZNF804A

Decreased expression (195):
TMEM45A DNASE1 LONRF1 USP3 GLUD1 TRRAP PAK3 CABP7 ANGPTL7 GTSF1L IGF2BP1 HCRTR1 MAPK13 RAN COLEC10 STOML1 NNAT HMGXB3 PCDHB2 PTPN3 CINP SCN4A CMC4 ITIH1 CNR2
TOB2 SARNP TIMM17B HMX3 SIRAL2 CHAD CDK11A SYTL2 SLFN13 USP14 HSP90AA1 GOLT1A MAP3K1 KRT78 XK GPBP1L1 CERS3 ACTL6A NAT2 TULP1 PLGRKT CD3G ABL1 FAM168A STIL
ACVR2B ASB18 LMO4 BPIFC COCH SIGLEC10 PFN3 VDAC3 HERC3 SETD1A GRIN2C UCN2 B3GNT6 LPCAT1 RAP1A NPY2R RMND1 TCERG1L SPARC RPL10A CCR8 TIMM21 H1-2 S100A14 SLC12A9
MRPL44 GYS2 DUSP11 ZCCHC24 ATXN7L1 MAN2A1 MCTP1 CCDC117 MTIF3 ZNF665 LGALS3 FGD2 SRPX2 CTSB EXPH5 LOC100505841 FCAMR C1QTNF7 SMOC2 ALPL ZNF275 ZNF143 ASPA EN2 SOD3
SLC6A16 MRAS PLEKHA7 KCNN3 MSH6 MATN4 KLF3 CWH43 PLEK2 JAG1 DSEL EXTL2 PKHD1 RPH3A TMIE COMMD3-BMI1 ECM1 KLF5 CNIH2 KRTAP7-1 SLC44A2 ATP10A ARHGAP36 ARHGEF5 ZC3HC1
CCND2 NHSL3 DUOX1 SEL1L3 OR52A1 ERN2 CBLB SP8 CNPY2 LRRC26 IDO2 FAM193A KRTCAP3 GTPBP4 SLC26A2 PIK3R3 RAB25 CCNA1 TLCD5 CACNA2D2 ZBTB45 ZNF821 PDE12 SATB2 PTX4
AIF1 SGF29 ANKLE2 IFT81 TOMM20 LIM2 GPHA2 XPO7 SCRN1 LIPF ESRP1 CPSF2 RLIM KCNE3 SMDT1 DMRTA1 CHRNE WAPL TMPRSS15 PLEKHG3 TTC23L AGPS KERA ZBTB5 KRT6B
STOX1 RPL19 CASR MUC15 ASXL1 SPINK5 MAGEB1 AAK1 FBP1 SAFB2 RHAG SPI1 PDCD1LG2 DCTN5 NCMAP FBP2 P2RX2 RNF123 EGLN2 NDST2
